Organism: Homo sapiens
Source: Enrichr library Disease Perturbations from GEO
Set type: genes differentially expressed in disease samples or models against controls
Resource: http://www.ncbi.nlm.nih.gov/geo/

Up-regulated or higher (299):
REC114, SYBU, SLC2A14, MROH2A, PAQR8, ENOX1, NEUROG2, VWC2L, SLAMF1, MIA, PLAAT2, ABCG4, CNIH3, GEM, EMX2, BCAT1, SYNPO2L, MIR155HG, GPER1, IL4R, GLT1D1, USP27X, TNFSF11, IL1A, DNAJC12,
RIC3, FAM167A, RAB17, C1orf21, TCF7, TNFRSF8, TIAM2, ZNF608, GRIK1-AS2, LOC728175, CCDC74B, IGSF10, CDKL5, GAA, HCG22, LOC644450, BCL2A1, CPB2, CD1D, TRPC5, IL1B, ZFHX4, TRBV5-4, GFPT2, CLIC2,
KIAA0087, SPINT2, TESC, BSN, SNN, CLDN14, SHE, LGALSL, LILRB3, UBD, LAIR2, ELP5, TRERF1, BLVRA, DKFZP586K1520, ADCY1, SHROOM3, NOL4, DAGLA, CYRIA, GALM, MAP3K7CL, RMDN2, C1orf54, ATP4A,
CATX-1, LARGE1, PDGFRL, TPRG1, CYP4F3, GBP4, TACSTD2, DAPK2, TNFRSF11B, SAXO2, GLYATL1, HEYL, TMEM200A, ERAP2, AKAP4, MAL, GZMA, CLYBL, IL13, PRKCH, SLC16A3, CYTH3, CCL20, HTR2B, DYRK3,
IL23A, CCL22, DDX43, BIRC3, SLC13A3, KIAA1210, CTNNA2, C1orf105, MFSD6L, MMP7, CCR7, EPB41L3, LOC100996425, PLAG1, KIAA1549L, ATP6AP1L, DNAJC5B, CYB5R2, PTK2, SV2B, SERPINA13P, TNFAIP2, RDM1, ITGA1, CETP,
KLF7, IBSP, FERMT2, GIMAP5, NEXN, CCL17, NRXN3, OR2T8, LMO2, SMYD1, CMA1, TRMT9B, SERPINB10, GIMAP7, LDHAL6A, GIMAP1, SPINK13, ITGB6, LYLDT1, CCT6B, NRG2, GAFA2, ETV7, JDP2, DMKN,
CWH43, AMPD3, LAMB3, SLC25A41, PRAME, HILPDA, GPR137B, AFAP1L2, SERPINB2, ASB2, ANKRD22, SMIM3, FHOD3, RYR2, CRTAM, CSF2, NCF2, UNQ6494, GHSR, BAG3, CFAP47, JAM2, LINC01482, ADAM23, RTL6,
IVL, ZG16B, FYN, FA2H, PRRT3, PLAAT3, SLC45A3, SERPING1, TRAF1, RASSF4, DENND5A, SERTAD4-AS1, HCAR3, HNRNPLL, DKFZP564C152, EXPH5, ACP5, CREB5, OLAH, ZFHX4-AS1, FUCA1, STAR, TUBB2A, TUBB2B, LOC100233156,
C3orf18, KLRC3, ACKR3, KCNMB1, STAG3, KLRC1, PSMA8, ARMC12, GSTA5, CD33, MCF2, CDKN2D, GRHPR, LIPC, CD1C, CRISPLD1, TSPAN11, AUTS2, HMOX1, P2RY1, ATP6V1G3, CXCL14, FBP2, NOTCH2, SETBP1,
HCK, UBN2, XKR4, NPNT, KLHL6, GBE1, SPATA31A7, EGR2, OCA2, ROBO1, LYRM9, UNC13C, ZNF239, LAMP3, CYP1B1, TFEC, IL2RA, EDIL3, ZCCHC12, PBX4, TMEM130, IL13RA1, ASPA, PITPNC1, VCAM1,
DYNLT5, MMP20, NBPF19, HLA-DPB2, P4HA2, LINC01312, GIMAP4, HOXD8, CLIC6, CDH1, LINC00158, P3H2, LOC100126784, DZIP1, PLEKHA1, PIK3C2B, ACVR2A, MB21D2, OVCH1-AS1, XYLT1, GRB14, PRL, CPNE2, RHOV, ELL3,
KIF26B, RAB32, MYADML2, ZNF765, CCDC185, GPRC6A, APOLD1, DNAJC18, MDGA1, PABPC5, PFN2, SEPTIN14, NAPSB, CMKLR1, ARHGAP28, JAKMIP1, FHL2, HECW2, LOC401433, PLEKHF2, COL16A1, GLUL, RAB27B, KIAA1217

Down-regulated or lower (301):
ACP3, ACSBG1, ACTN1, ACTN3, ADAM18, ADCY6, ADD3, ADORA2B, AGTR2, AKAP19, ALDH2, AMBP, ANK3, ANKRD29, AREG, ARHGAP42, ARHGEF40, ARMCX1, ATOSA, ATP2B2-IT2, BAMBI, BEND5, BEND6, BFSP2-AS1, BTBD3,
C10orf126, C11orf52, C6orf118, CA2, CARMIL1, CAV1, CCDC198, CCL23, CCL3, CCL3L3, CCL4, CD24, CD27, CD96, CEBPD, CEMIP2, CEP15, CEP70, CHL1, CHST12, CIBAR2, CKAP4, CLDN23, CLEC4E, CLTC-IT1,
CMPK2, CNKSR3, CNN3, CNTFR, COL5A1, CRIM1, CSRP2, CST3, CT45A1, CTDSPL, CYAT1, CYP2J2, CYP2R1, DCDC1, DDAH2, DDC, DEFB114, DERL3, DKK4, DNMT3B, DPY19L1, DPYSL4, DUSP6, EDNRB, EGLN3,
EPHB1, ERICH5, ERLN, FAM227B, FARP1, FCRL5, FFAR1, FICD, FLRT1, FLRT3, FMR1, FNIP2, FOXP1, FXYD2, FZD2, GABRA3, GAL3ST1, GALNT12, GALNT14, GAREM1, GAS2, GBP3, GLIPR1L1, GMPR, GPR155,
GPR171, GPR18, GPR34, GPT2, GRAMD2B, GRM8, H1-2, H1-3, H1-4, H2AC16, H2AC7, H2BC13, H2BC6, H2BC7, H2BC9, H3C14, HACD1, HBD, HNF4G, HOOK1, HOXB2, IFI27, IFIT1, IFNG, IFTAP,
IGF2BP1, IGHA1, IGHD, IGHM, IGHV3-30, IGHV3-48, IGHV4-31, IGK, IGKC, IGKV1-5, IGKV1D-13, IGKV1D-8, IGKV3-20, IGLL1, IGLV1-44, IGLV@, IL33R, IPCEF1, IRS1, ISG15, ITM2B, JAML, JAZF1, JCHAIN, KAAG1,
KBTBD6, KIF16B, KIF25, KLHL34, KRT81, L1TD1, LAG3, LAMB1, LAPTM4B, LAX1, LGALS3, LIN7A, LINC00937, LOC100129434, LOC100131826, LOC100286906, LOC100422737, LOC101927811, LOC101927948, LOC157860, LOC440040, LOC728743, LRRC1, LRRC4, LRRK2,
LRRN1, LTBP1, MAN2A1, MAP1B, MARVELD1, MCTP1, MCTP2, MED18, MGST3, MIX23, MLC1, MT1B, MT1F, MT1G, MT1H, MT1M, MT1X, MT2A, MTTP, MYO10, MYO6, MZB1, NAA60, NACC2, NDFIP1,
NDN, NLRP2, NMRK1, NSG1, OSM, OTUD1, P2RY2, PALLD, PCSK9, PDZD2, PECAM1, PHACTR3, PITX1-AS1, PITX2, PLAC8, PLS1, PLXDC2, PPIC, PPP1R26, PRDM1, PRICKLE1, PRTFDC1, PSAPL1, PXDN, RAB42,
RAET1E-AS1, RALGPS2, RASL10B, RASSF6, RBMS1, RCBTB2, RFPL4B, RGS13, RGS2, RGS20, RHOU, RIMS3, RNF130, RRM2, S100A8, S1PR1, SAMHD1, SASH1, SBF1, SCARB2, SCIN, SCML1, SEC24D, SELL, SFTPD,
SHTN1, SIPA1L2, SLC10A4, SLC16A6, SLC27A2, SLCO2B1, SLCO4C1, SNTB1, SORBS2, SORBS3, SPATS2L, SPP1, SPRY2, STARD8, STEAP1, SUCNR1, SYNM, SYTL3, TAFA4, TBL1Y, TBR1, TBX15, TENT5A, TENT5C, TEX19,
TFAP2B, TGFBI, TIMD4, TMC3, TMEM184B, TMTC1, TNFRSF12A, TNFSF18, TNN, TOM1L1, TRH, TRPS1, TSPAN5, TTTY20, UCHL1, UCP2, VIM, WDR86-AS1, XBP1, ZAP70, ZBP1, ZNF114, ZNF257, ZNF483, ZNF826P,
ZSCAN31

Set: fragile X syndrome DOID-14261 human GSE7329 sample 515
Study: GSE7329
